Gene list: NPC1
Species: Homo sapiens
Database: Harmonizome dataset CM4AI KOLF21J CRISPRi Gene Perturbation Atlas
Description: Niemann-Pick disease, type C1. This gene encodes a large protein that resides in the limiting membrane of endosomes and lysosomes and mediates intracellular cholesterol trafficking via binding of cholesterol to its N-terminal domain. It is predicted to have a cytoplasmic C-terminus, 13 transmembrane domains, and 3 large loops in the lumen of the endosome - the last loop being at the N-terminus. This protein transports low-density lipoproteins to late endosomal/lysosomal compartments where they are hydrolized and released as free cholesterol. Defects in this gene cause Niemann-Pick type C disease, a rare autosomal recessive neurodegenerative disorder characterized by over accumulation of cholesterol and glycosphingolipids in late endosomal/lysosomal compartments.[provided by RefSeq, Aug 2009] (NCBI Entrez Gene Database, 4864)
Set type: gene perturbation
Association: gene-gene perturbation associations by differential expression of gene A following perturbation of gene B
Measurement: gene expression by RNA-seq

Increased expression (209):
PDE6C, CSTL1, PTH2, DMRTC1B, ADH1B, RFPL3, OTUD6A, TRAT1, GUCY2D, HBA1, OR10A4, BSND, TMEM176A, TXNDC8, PRELP, ZEB2, UGT1A8, CASP4, TNFSF15, PCDH8, C1orf146, RGPD4, SLC22A7, GAD2, CYP4A22,
DDX53, PRSS22, GPR78, ASCL3, IFITM10, RTP3, NMUR2, UMODL1, KCNE1, GNG13, MUC22, LGALS4, CLCN1, C21orf140, SPACA7, TEX36, OR56B2, H1-6, STYXL2, C3AR1, ROPN1L, ROPN1B, ACER1, DUSP8, OR6F1,
PLPP4, CCDC187, PRRT1B, H2BC12L, H4C14, MINDY4B, STPG3, SEPTIN12, DEFB131B, CATSPERZ, ABCC12, NEURL3, FCMR, SLC35D3, RAET1E, ZNF99, NTRK2, SRL, HMGCLL1, FOLR1, ZNF285, MAP1LC3C, GOLGA6L2, GCSAM, VSIG8,
DLK2, OR2L5, NHLRC1, DMBX1, SIM2, CYP3A4, ZACN, PLA2G4E, CLRN1, CXCR2, CTAGE1, CPSF4L, LCN2, HPX, SHISA8, P2RY13, KLHL1, CST7, EXTL1, SMIM22, HS3ST6, SCML4, CLEC7A, EBF1, MYF5,
CH25H, DYDC1, OR52K1, MUC17, RBBP8NL, NMBR, TSPAN19, CITED1, ESPNL, LAMB4, DRC7, EVI2A, AKR7A3, GPR61, DMRT1, ISL1, ITGAM, PROK1, PTPN20, PRR35, MESP2, ITGB7, TG, VMO1, C5AR2,
PPY, CD80, DEFB134, ZNF534, ABCA10, NUTM2F, WBP2NL, GH2, PIK3C2G, PXT1, SNTN, ACSM3, ANKRD2, RASGEF1C, AGBL4, NNMT, FIGLA, TRPM5, PRSS54, KCNJ1, FRMD1, RAB24, STKLD1, ANKRD63, JHY,
SLC14A1, SLC5A2, CD27, CD37, POMC, RASSF2, CARD16, NDN, JCAD, SHLD2, DDX27, CSDE1, ACLY, ARL6IP6, SLC25A21, PDZD7, PARP15, RBBP6, SENP6, EFEMP2, TMEM39A, PPAT, EIF1B, THUMPD2, TMEM94,
OR2AG2, IRX4, SLC24A3, KDM6B, RHOJ, ZNF835, FAM110B, GNAT2, CFAP46, PCM1, POPDC1, LRBA, TIFA, DBNDD2, MTMR1, RAP1GDS1, NAA20, LAMP1, LMNA, PCED1B, KIAA1328, DNAH5, DCLRE1A, ZNF248, ZNF638,
NOL6, ZNF48, MTRF1, PGM3, SFPQ, ZNF493, PDIA3, CHLSN, LRRC3B

Decreased expression (115):
PSORS1C2, SLC10A4, PRM1, CD52, SLC22A9, MYL7, CRHR1, SPACA9, LYL1, BPIFB1, SPATA22, ALLC, ANPEP, C17orf107, NPPA, FNDC9, IQSEC3, NOX3, ALDOB, CA9, GDPD3, DUSP10, PNMA5, AOC2, BTC,
TXLNB, NDRG1, AMBP, FAM153A, GPHA2, PROB1, GDNF, ARHGEF37, SPEF1, TPPP2, CSMD3, IDI2, CSDC2, FABP6, DSCAML1, VASN, DDX31, TEX22, NKAIN1, NRG2, EPHX4, FSD2, C1QTNF3, KYNU, EGFL6,
LYG1, SLC15A1, MBLAC2, LRRC58, VAMP5, HNRNPM, ALPK1, SLIT1, SMPDL3A, CNOT7, FAM89A, CA8, GPER1, NUDC, RBMS3, FPGS, TP53I11, RAB3GAP1, SCAF8, LRATD1, ZCRB1, RCOR2, TM9SF3, SPOCK3, CBX4,
KIAA0408, HMGA2, ANKDD1B, CIAO2A, RWDD3, NPC1, TAF4, CFAP44, CFAP95, HNRNPUL2, MAP1S, GNB1, ZNF491, USP27X, TAMALIN, DPP8, BMP8A, CADPS2, NISCH, SALL4, APC2, SKIL, BTBD9, ZNF420, SWSAP1,
GPSM1, RNF152, NOC3L, CLASP2, GVQW3, TMEM74, MERTK, GJB7, BAMBI, GNPAT, WDR62, ZSCAN23, GFER, DHRS13, LRTM1
